BRD-K92571446_WZ-3105_BT20_3_h_1.11_um
Homo sapiens, Harmonizome dataset LINCS L1000 CMAP Signatures of Differentially Expressed Genes for Small Molecules

Set type: small molecule perturbation
Association: gene-small molecule associations by differential expression of gene following small molecule perturbation
Measurement: gene expression by L1000 assay

Increased expression (41):
- TRD (T cell receptor delta locus)
- AKAP7 (A-kinase anchoring protein 7)
- PLBD1 (phospholipase B domain containing 1)
- FKBP11 (FKBP prolyl isomerase 11)
- TMT1A (thiol methyltransferase 1A)
- SLC6A8 (solute carrier family 6 member 8)
- INPP5F (inositol polyphosphate-5-phosphatase F)
- FABP5 (fatty acid binding protein 5)
- GNPTAB (N-acetylglucosamine-1-phosphate transferase subunits alpha and beta)
- IER3 (immediate early response 3)
- CRLF1 (cytokine receptor like factor 1)
- COL9A3 (collagen type IX alpha 3 chain)
- RPS4Y1 (ribosomal protein S4 Y-linked 1)
- SELENOP (selenoprotein P)
- LAPTM4B (lysosomal protein transmembrane 4 beta)
- LY75 (lymphocyte antigen 75)
- HSPB8 (heat shock protein family B (small) member 8)
- EIF1AY (eukaryotic translation initiation factor 1A Y-linked)
- PAPSS1 (3'-phosphoadenosine 5'-phosphosulfate synthase 1)
- PAM (peptidylglycine alpha-amidating monooxygenase)
- DDX3Y (DEAD-box helicase 3 Y-linked)
- SELENBP1 (selenium binding protein 1)
- FRZB (frizzled related protein)
- CHRDL1 (chordin like 1)
- KDM5D (lysine demethylase 5D)
- ATP1B3 (ATPase Na+/K+ transporting subunit beta 3)
- WIF1 (Wnt inhibitory factor 1)
- ANXA6 (annexin A6)
- DNAJC10 (DnaJ heat shock protein family (Hsp40) member C10)
- TSPAN8 (tetraspanin 8)
- G0S2 (G0/G1 switch 2)
- MCOLN1 (mucolipin TRP cation channel 1)
- APOBEC3B (apolipoprotein B mRNA editing enzyme catalytic subunit 3B)
- 1060P11.3
- CD36 (CD36 molecule (CD36 blood group))
- IFI27 (interferon alpha inducible protein 27)
- PRKCB (protein kinase C beta)
- PPBP (pro-platelet basic protein)
- CFD (complement factor D)
- ITGA4 (integrin subunit alpha 4)
- SPON2 (spondin 2)

Decreased expression (52):
PTPRO, TFAP2C, IER5, ARHGEF3, DNAJB1, TIPARP, CCNF, DACH1, PDZRN3, NNMT, CBR3, NR2F2, HMOX1, KLK6, SLC7A11, IRS2, DHRS2, HBEGF, FOSL2, FBXL12, SULF1, ANPEP, GRIA2, XIST, EMP1,
CHIC2, SRGN, RARRES1, S100P, EPHB2, PTGER4, CDC25A, DUSP4, LRIG1, DDIT4, FZD7, NRCAM, KLK10, TFAP2A, CEMIP, BIK, CHD7, ARID4B, LRIF1, ANXA1, SPEN, TRIB3, FABP7, THBS1, TICAM1,
AURKA, TNNT1
